# CPC001 PC3 24H-gsk-3b inhibitor viii-10.0

Organism: Homo sapiens
Source: Enrichr library LINCS L1000 Chem Pert
Set type: genes differentially expressed after treatment with a drug or compound
Resource: https://clue.io/

Up-regulated or higher (23):
BRD3OS CHAC1 CLIP1 CYP2E1 DYNC1LI2 EXOSC4 HUNK HUS1 IFT81 IL12A IL6ST KRT31 MYCBP NPEPL1 NQO2 NR3C1 PKLR PRDM2 REEP4 RFC5 RPA1 RREB1 YME1L1

Down-regulated or lower (6):
ARHGAP25, BABAM2, CEBPD, KXD1, NTRK2, RFC2
